# cytarabine 6253 human GSE5681 sample 2599

Organism: Homo sapiens
Source: Enrichr library Drug Perturbations from GEO
Set type: genes differentially expressed after treatment with a drug or compound
Resource: http://www.ncbi.nlm.nih.gov/geo/

Up-regulated or higher (309):
ACAT2, ACLY, ACTB, ACTG1, ACTR10, ADD3, ADI1, AGL, AKR1B1, AKR7A2, ALDH9A1, ALDOA, ALOX5AP, AP2S1, APOO, ARF4, ARHGDIB, ARL6IP1, ARPC1B, ARPC3, ARPC5, ATP5F1B, ATP5F1C, ATP5MG, ATP5PD,
ATP5PF, ATP6V1F, B2M, BASP1, BLVRB, BTBD1, BTG1, CAP1, CAPNS1, CAPZA2, CBX5, CCND3, CCNE2, CD27, CD59, CD63, CD74, CD79A, CD81, CD82, CD99, CDK2AP1, CDKN2C, CENPU, CEP55,
CFL1, CIB1, CLEC7A, CLIC1, CMTM6, COA3, COCH, COTL1, COX4I1, COX5A, COX6A1, COX6B1, COX7A2, COXFA4, CREG1, CRELD2, CRIP1, CSNK2B, CSRP1, CSTF3, CTNNAL1, CTSH, CYAT1, CYB5R3, CYBA,
CYFIP2, CYTIP, DAD1, DAPP1, DBI, DCPH1, DCTN3, DECR1, DERA, DHCR24, DHCR7, DHFR, DLD, DNAJC12, DSTN, DUT, DYNC1H1, EAF2, ECHS1, EEF1A1, EI24, EIF2B1, ERH, FABP5, FKBP11,
FTH1P5, GABARAP, GCH1, GCHFR, GET1, GHITM, GLA, GLRX, GLYR1, GMFG, GMNN, GNAS, GPX4, GRHPR, GRN, GSTO1, GSTP1, GTF2IP1, HADHB, HCLS1, HIKESHI, HLA-A, HLA-B, HLA-C, HLA-DMA,
HLA-DPA1, HLA-DPB1, HLA-DRA, HLA-DRB1, HLA-DRB5, HMGN3, HPRT1, HSPA5, HYOU1, IDI1, IFITM2, IFT25, IGLC7, IGLL3P, IGLV1-44, INTS13, KIAA0894, LAMP2, LAMTOR5, LAP3, LASP1, LCK, LIMS1, LSP1, LY96,
MAD2L1, MAP1LC3B, MAP2K1, MAP3K7CL, MARCKSL1, MCM3, MCM6, MDH1, MDH2, MEA1, MELK, MIR21, MLF2, MLLT11, MPC1, MPC2, MRPL33, MSN, MSRB1, MTCH1, MTHFD1, MYBL1, MYBL2, MYD88, MYL12B,
MYL6, MZT2A, NACA4P, NCF1, NCF1C, NDUFA8, NDUFAB1, NDUFB1, NDUFB4, NDUFB5, NDUFB8, NDUFC1, NDUFC2, NDUFS6, NEDD8, NGRN, NOMO2, NSF, ORC6, P2RX5, P4HB, PARP1, PCLAF, PFN1, PKIG,
PKM, PMS2P3, POLR2F, POLR2J, POLR2K, POU2AF1, PPA1, PPP1CA, PPP1CC, PRCP, PRDX1, PRDX2, PRDX6, PSAP, PSMB2, PSMB3, PSMB6, PSMB7, PSMC2, PSMC4, PSMD13, PSMD2, PTTG1IP, QARS, RAB11A,
RAB5IF, RAB9A, RAC2, RAP1A, RAP1B, RGCC, RGS13, RHOG, RPA1, RPA3, RPAP3, RPL24, RPL27, RPS13, RPS26, RPS27, RRM1, RRM2, RTN4, SAMSN1, SARAF, SAT1, SDHAP1, SEC31B, SERINC1,
SKP1, SLBP, SLC12A2, SMS, SNRNP25, SNX10, SNX3, SOD1, SSR2, STAP1, STIL, STK26, STRA13, STRAP, STUB1, TAGLN2, TALDO1, TAX1BP3, TCL1A, THY1, TMA7, TMEM106C, TMEM14A, TMEM14B, TMEM208,
TMSB10, TOMM7, TPI1, TPT1, TSC22D1, TSPAN13, TSPYL1, TTC3, TUBA1A, TUBA1B, TUBA1C, TUBA4A, TUBB, TUBB3, TUBB4B, TUBG1, TXNDC9, TXNRD1, UBA1, UBB, UBE2E1, UBE2NL, UBE4A, UBR7, UFD1,
UQCR10, UQCR11, UQCRB, VAMP1, VAMP7, VAMP8, VDAC3, VPS26A, WASF1

Down-regulated or lower (291):
PBK, IMPDH2, LSM7, MRPL19, UCK2, WDR12, NOP56, RPL4, DDX39A, SRSF3, TIMM8B, HSP90AB1, NAA15, SNRPB2, ATF4, CHORDC1, CDV3, CCDC69, HSPE1, NIP7, DKC1, HNRNPD, C11orf58, LBR, SARS1,
RPL34, HNRNPA0, HNRNPA2B1, MAT2A, NOP16, PSMD1, C1QBP, EEF2, EIF4A1, BST2, MTIF2, PSMA1, PCBP1, RFC3, CNBP, NUP88, ODC1, U2AF1, ADSL, SRP19, HIRA, VDAC2, GNL3, PRPF40A, TMX2,
HNRNPH3, SHLD2, ZNF146, STIP1, HEATR1, MAGOH, EMG1, SLC25A32, HSPA9, XRCC5, ZWINT, PFDN2, HNRNPA3, PUM3, SFPQ, NDUFAF4, PSMG2, POLR1C, CCT2, PTMAP5, SRSF1, ATP5PB, ALG5, TGDS, UBE2V2,
RPL37, YRDC, PLK1, EIF3E, C11ORF48, DCTPP1, ENOPH1, RSL24D1, YARS2, EIF4A2, DDX21, RPS14P3, RPL18AP3, SELENOT, POLR2E, RPS24, METAP2, RPS23, ESF1, CDC20, CCDC86, USP7, ELL3, CDC123, RPL41,
SSBP1, TRMT112, PSMD6, EMC8, SLC38A1, RPL8, THAP12, NME1-NME2, CCT4, NDUFB3, TOP1, SLC25A6, PNRC2, SERF2, UBE2S, PARK7, AMD1, ACADM, MYC, USP1, CSE1L, RPL10, TRIAP1, MRPL4, RBX1,
SRSF7, HSP90AA1, BZW2, EIF3H, RPF1, RPL12, REPIN1, FBL, SMN2, FASTKD3, KARS1, RPS9, TOMM20, POLR1D, AASDHPPT, CCDC59, RIOX2, RPL36A, CCT6A, THOC7, BLOC1S5, ZNF593, RFTN1, EIF4B, MRPL16,
TARS1, CLUH, HSPH1, CLNS1A, RAN, HNRNPA1L2, MTREX, IMP4, HNRNPC, MRPS28, APEX1, HMMR, EIF5, RPL13A, TIMM13, NOP2, PRMT1, C19orf53, RABGGTB, NARS2, AGPAT5, NDUFA1, TAF1D, SERBP1, EIF1,
PABPC3, H3-3B, CCNB1, RPL14, DDX1, NPM1, IMP3, MRPS34, DHX15, RPS15A, NSA2, NOL11, TRA2B, CCT5, RPL39, RPL3, UBA2, DDX47, TRAP1, HDAC1, ZC3H15, PDCD10, IFI30, ABCE1, GDI2,
RPS4Y1, GNB1, RBMX, CDK4, RARS1, TFRC, EIF3M, DDX3X, HSPD1, ILF2, SET, PTTG1, IFRD1, DDX18, GMPS, CNOT7, HNRNPAB, NARS1, DDX39B, RBM39, KIF5B, ANP32A, DDX5, MRPS17, EIF3D,
DNAJC2, CKS2, MIR1244-3, ATP5MC3, AHSA1, CCT3, HNRNPA1P10, UQCRFS1, RPL5, HMGB1, ISG15, AIMP1, MRPS30, CCT7, BRIX1, PMPCB, RPS25, HNRNPR, HNRNPDL, SETP4, IRAG2, RPL36, RUVBL1, SRSF2, CHCHD3,
BTF3, ZDHHC7, TIMM10, MRPL3, HMGB2, UBE2C, MATR3, TCP1, CTCFL, PTGES3, EIF3G, RPL17, SYNCRIP, EIF4H, H4C3, DNMT1, SLC25A3, RPL36AL, EIF4E, MTX2, GARS1, ATIC, EIF3L, SMNDC1, IARS1,
PNO1, PHB2, PPAN, NACA, MRTO4, ANP32B, NUCLEOLIN, PTMA, HNRNPF, DLEU2, XPO1, MMADHC, TRMT5, SEH1L, COX7C, MKNK2

Study: GSE5681
